BRD-K20009653
Homo sapiens, Harmonizome dataset LINCS L1000 CMAP Chemical Perturbation Consensus Signatures

Set type: small molecule perturbation
Association: gene-small molecule associations by differential expression of gene following small molecule perturbation
Measurement: gene expression by L1000 assay

Increased expression (248):
RPIA, NEDD9, ITPR2, GRIK4, PREP, FBXW2, KLK11, ASAP2, MTNR1A, AQP6, FBXO22, CD19, MTDH, EBI3, LAMP3, ONECUT2, KLK10, LGALS14, AGER, GFRA3, BST2, CRYBB3, CLPB, ITGB8, MAPRE3,
CYP1A1, DDX11, KCNK15, STK3, MICA, MBL1P, MTERF3, SCARB1, AVP, GOLGA2P5, MTRR, ITPKC, FNDC8, TNFSF4, WNT7A, OSBPL3, SIX1, SYNPO, VPS13B, MED4, ATP6V1B1, ALAD, SACS, HTRA2, IL18R1,
TMEM8B, LRPPRC, IL15, EPAS1, HSDL2, TAF6L, C5orf22, DAG1, ST3GAL4, PYY2, ZNRF4, TRPV4, KCNQ4, MYH6, FOXN3, ST7L, PTPRU, KANK3, EFNA2, ZBTB32, USP39, ASCC3, TRAK2, DNASE1L2, SLC6A4,
GALNT10, MARCHF6, CBX2, ADAMTS8, GFOD1, BPIFA1, IFI44, LAMP2, ARIH1, KPNA3, TPSD1, TOP6BL, OVOL2, EHBP1, DCBLD2, PSORS1C1, ALLC, VGLL3, TSSK2, CDX4, PSEN2, PAOX, PDZD7, CHN1, EPB41L2,
ROBO4, GPR173, HROB, FMO3, SV2C, USP4, BICD1, LCN1, STX10, ZNF304, CDC14A, SOX21, MIPEP, CC2D1A, CR2, DHCR24, WRN, XPO1, TEX261, MAFK, PARVA, EXOSC1, SCN10A, KLK14, ANO10,
DBH, TCP11L1, NPFFR1, PLAAT3, BPHL, FAM30A, FBXO24, SLC1A5, PHF11, SMAD6, POU3F4, UBE4A, FOXO1, MUC16, SRR, EIF5B, CCDC47, CD70, LYPD1, TMC7, CD226, TH, SLAMF1, C2CD2, MCC,
EEF1AKMT2, SPANXD, COLQ, AKT1, WNT11, HTR1B, MSLN, CLIC5, SLC39A8, PACS2, PRPF31, NPPC, SEC14L4, KLC1, POU3F3, HCP5, INTS8, OTUD4, HTATSF1, SOCS7, FDPS, PDGFB, ADCY9, PRPS2, HCN2,
ZNF428, APOC3, AREL1, DHX34, OXT, TEX28, RNF8, DENND1C, BCL2L10, DPYSL3, PTDSS1, FGF18, AGMAT, GPR135, FGF21, NPR2, KLK8, RDH8, ESRRA, TACR3, HNRNPUL2, TMEM74B, SDHAP1, EXTL3, EPN3,
PTTG1IP, PRKCI, ADGRF1, SMC1A, TIMCC, TBC1D17, EFEMP1, AGL, ATP6V0A4, MAP4K2, SCN5A, MAPK4, BAZ2B, TCHH, LGALS3BP, TAF2, PRKACA, PFKM, IL1R1, PTPN21, CFTR, KLK7, PCYOX1L, NRGN, ADGRB1,
ANK1, PRRG2, ATMIN, OTOF, BCAT2, AKAP11, PRR15L, GUCY1B2, ICAM3, PTPN14, PCYT2, CMAHP, BAX, CACNA1B, SNX19, IL21R, ALPP, BACE1, SLC17A4, TGM1, PRKCG, UCN, TRIM22

Decreased expression (295):
MSRA, SH3GL2, ITPR1, IFNA4, ZNF154, ADGRA3, GABRB1, DGKG, CCDC177, OLFM4, LAIR1, CYLC1, RFPL3, PRR13, ZNF280A, DPY19L2P2, ZNF675, IFNA10, ZC4H2, KCNN2, ACVR2B-AS1, MAPK10, CBLN1, KCNJ16, NAP1L2,
RIT2, MIR9-1HG, SLC2A3, TAAR2, RHPN1-AS1, TCEAL2, MPO, KCNMB1, AGTR2, GLA, GPR85, CA4, PPP4R3B, TDRD12, IFNA14, DENND2D, IFNA16, ELSPBP1, SFI1, CSPG5, OR2B6, ZNF507, SLC12A3, CCR1, GABRA6,
DHDDS, ADAM22, CADPS2, OTUB1, BEX1, TRPA1, DHRS9, HRK, VIPR2, ST8SIA1, NDUFB2, ADRA1D, CD5, THUMPD1, ADAMTS20, LINC00474, PMFBP1, ATP8B4, PLCH1, PSMB3, C1orf21, SPP1, DGKB, NOL4, OR7A17,
NEU3, ATP1B2, MMP8, CCDC30, KIF1A, PPFIA2, PTN, POU4F2, CRISP1, PSME3IP1, GABRA1, NIT1, MMP9, GCG, KIAA0408, ZNF804A, FPR2, EIF3I, SPINK4, DCLK2, ELOB, KRT20, LINC00339, PAX4, PLBD1,
FAM120C, SEMG1, COLEC10, SOSTDC1, USP2, NUDT11, GABPA, ZNF107, DPP6, STYK1, BSN, ZNF235, KCNJ6, PRTN3, KDM8, ACTR3B, S100B, SLC30A3, SQOR, IPO13, HIC2, SEC61G, FUT9, PEX12, CD28,
PDE3B, HMGN1, NSUN7, TCEAL9, KCNB1, MMP1, GPR162, IQGAP2, MAGEL2, RNF185, SV2B, OLIG2, A2M, ELK4, ZNF529, RFPL1S, BAHCC1, ANAPC13, TGIF1, SALL1, RASA4, KLRG1, NXF2, PHOX2A, RBFA,
GPSM3, CHCHD2, PGLYRP1, DLGAP1, EIPR1, LRIG2, NKX2-2, MATCAP2, ODAD2, SCAMP1, ATG10, RSRC2, CEBPD, COMT, ZNF43, MAGEA8, NR1H3, RAG1, TRIM27, DYRK4, CSF3R, ZNF253, GRM6, PROZ, ETV1,
CNKSR2, PKDREJ, ATP1B1, PDS5B, PTPRO, NALF1, ZNF816, HAUS5, TRMT2B, PRSS16, FAM90A1, ASPH, CAMP, FGF1, KMO, CADPS, CEACAM8, GDF9, FBXL14, LRIF1, GPR19, NR0B1, SF3B5, ANKRD34C, BTBD8,
MIR124-1HG, IPPK, FAM66D, ARMCX1, COL15A1, NDUFB4, MEFV, TCL6, NAIP, KRTAP5-8, CKS1B, CD68, COL4A6, DLG2, SLC17A7, OLAH, IFNA17, SCAI, INA, TP63, AMOT, SIRPB1, MGAT4C, OPHN1, VTCN1,
NEIL3, ZNF430, ARHGAP24, SRPK2, ENOSF1, IL33, ANXA10, PDE8B, CITED1, CACNA1A, ARRB2, H2AZ1, TSHR, GDI2, MPHOSPH6, S100A4, MC5R, NRN1, MARCHF3, TMEM186, ELAVL4, BANP, CFAP74, CETN1, LTF,
ABCD2, INPP5J, JAKMIP2, MT1F, SLITRK2, OPCML, MYEF2, GAN, SCAMP5, H2AC8, MCF2L2, SOCS6, TRPM3, TSPO, CA1, ASPN, PRPF38B, FAM204A, PIK3CG, KCND3, TAS2R14, TAT, RPP14, TRANK1, POLR1HASP,
LRRC37A4P, TAS2R1, RUBCNL, ARSB, LGR5, ATP5MG, TIAM2, CDH10, ZNF484, OR2B2, RANBP1, LGMN, PAX6, SLC30A4, UFD1, MNDA, ARL14, NLRP1, APOBEC1, RNF13
